Gene list: Glimepiride-2500 mg/kg in CMC-Rat-Liver-0.25d
Species: Rattus norvegicus
Database: Enrichr library DrugMatrix
Set type: genes differentially expressed in rat or human cells and tissues after a compound
Resource: https://ntp.niehs.nih.gov/drugmatrix/

Up-regulated or higher (328):
Abcb6, Abhd8, Abi1, Acaa2, Acads, Acadvl, Acat1, Adora3, Ahcy, Akr1a1, Akr7a3, Alad, Amfr, Ang, Apoa1, Apoa2, Apoa5, Apoc1, Apoe, As3mt, Asgr2, Aspg, Atp1b1, Atp5f1a, Atp5f1d,
Atp5mc3, Atp5mf, Atp5po, Azgp1, Babam2, Bola1, Bud31, C1qa, C1qb, C1qc, C2, Carhsp1, Cbs, Ccl6, Cd74, Cdip1, Cela1, Cfl1, Chchd3, Chkb, Churc1, Cib1, Cisd3, Clk4, Clta,
Cmc1, Comtd1, Cope, Cops4, Cops6, Cops9, Cox19, Cox7b, Ctsh, Cuta, Cyp2c6, Cyp3a18, Cyp4f6, Cyp7a1, Dcxr, Decr1, Dgat2, Diaph1, Dnajc15, Dnlz, Dnpep, Dohh, Dph3, Dpm2, Dusp11,
Dynll2, Dyrk2, Eef2, Eif3h, Emc10, Etfb, Ethe1, Exosc4, F10, Fads2, Fahd2a, Fam162a, Fam98a, Fbxo9, Fbxw5, Fcgrt, Fcna, Fetub, Fkbp11, Flna, Ftcd, Gabarap, Gadd45gip1, Gars1, Gc,
Gchfr, Gck, Ghdc, Glod5, Glyatl2, Gmfg, Gpat4, Grhpr, Grpel1, Gstp1, Guk1, Haao, Hadh, Hexa, Hnrnpm, Hrg, HSD3B, Hspe1, Ibsp, Ip6k1, Irak1, Irf7, Isca2, Itih3, Itih4,
Itpa, Jtb, Katnbl1, Kcna2, Khk, Lamp1, Lamtor2, Laptm4b, Ldhal1, Lhpp, Lipc, Ltap1, Luc7l2, Macrod1, Macroh2a1, Map2k5, Mfsd2a, Mgat4b, Mif, Mpnd, Mpp1, Mpst, Mrpl16, Mrpl18, Mrpl27,
Mrpl28, Mrpl30, Mrpl43, Mrps12, Mrps23, Mrps33, Mrps35, Mrps5, Msrb1, Mtarc2, Mterf4, Mxd4, Naxd, Naxe, Ndufa3, Ndufa5, Ndufb10, Ndufb11, Ndufb5, Ndufb7, Ndufs7, Nedd8, Nfib, Nherf1, Ninj1,
Nlgn2, Nme2, Nme3, Nomo1, Npc2, Npepl1, Nupr1, Oas1k, Os9, Pabir1, Pacc1, Park7, Pccb, Pck1, Pcolce, Pdia5, Pdlim1, Pecr, Pemt, Perp, Pgam1, Pgcka1, Pgls, Phlda3, Phpt1,
Pigr, Pitpnb, Plbd2, Pmpca, Pmvk, Popdc2, Ppcs, Ppdpf, Ppp1r3c, Prdx2, Prelid1, Proc, Prodh2, Psma4, Psmb10, Psmb3, Psmb7, Psmc2, Psmc4, Psmd4, Psme1, Psme2, Pts, Pxmp2, Pxmp4,
Ran, Rarres2, Rbbp7, Rbis, Rbp1, Retsat, Rfc1, RGD1561181, RGD1564906, Rnasek, Rnaset2, Rnf128, Rpl10, Rpl10a, Rpl12, Rpl23, Rpl29, Rpl32, Rpl39, Rpl6, Rps10, Rps11, Rps15, Rps17, Rps19,
Rps20, Rps3a, Rps6, Rps8, Rpsa, Rrbp1, Rrp7a, Rtcb, Sdf2l1, Sdf4, Sdhb, Secisbp2l, Selenoi, Selenow, Serpina10, Serpina3c, Serpini2, Sert1, Sgta, Shfl, Shmt2, Slc22a18, Slc22a7, Slc4a2, Smad5,
Snrpel1, Sod1, Son, Sparc, Spp2, Ssx2ip, St3gal6, Stac3, Stard10, Sts, Stx5, Sult1a1, Sult2a1, Swi5, Tacr1, Tagln2, Tbca, Tgm2, Tgoln2, Thap3, Timm10, Timm10b, Timm13, Timm8a1, Tmed9,
Tmem14c, Tmem150a, Tmem176a, Tmem256, Tmem97, Tob2, Tpt1, Trappc5, Tsku, Tst, Ttc13, Ttc19, Txn1, Txndc15, Tyrobp, Ubl3, Upb1, Uqcc2, Uqcrh, Urod, Use1, Vamp4, Vdac3, Vps51, Wfdc2,
Wsb2, Xylb, Yipf1

Down-regulated or lower (272):
Aadat, Abcc2, Abhd14b, Acadm, Acly, Acox1, Acox2, Acp2, Acsl1, Acsl4, Adh1c, Adhfe1, Adi1, Adss2, Adtrp, Aifm1, Akap4, Akr1c14, Akr1d1, Alb, Aldh3a2, Aldh6a1, Amacr, Ammecr1l, Aox1,
Apcs, Arf4, Armcx2, Tat, Atp5pb, Baat, Bcap31, Bet1, Bkgd, Bzw1, C1s, C3, C4bpa, C4bpb, Ca3, Calm2, Canx, Ccdc126, Ccdc47, Ccl22, Cd1d1, Cd302, Cdc42, Cdc50a, Cdh1,
Cdo1, Cept1, Ces1c, Cfi, Chpt1, Cisd1, Clp1, Clpx, Cltc, Clu, Cmpk1, Coa5, Comt, Copa, Cp, Cpb2, Cpeb4, Cpq, Cpt1a, Creg1, Crot, Cth, Ctsc, Cyb5a, Cycs,
Cyp1a2, Cyp2c11, Cyp2c22, Cyp2e1, Cyp3a23-3a1, Cyp51, Dab2ip, Degs1, Dhtkd1, Dmgdh, Dpyd, Dpys, Dstn, Ebp, Ece1, Echs1, Eci3, Ehhadh, Eif5, Enpep, Enpp2, Ephx1, Fabp1, Fabp7, Fads1,
Fasn, Fbp1, Fgb, Fkbp1a, Fmo1, Fmo3, Fmo5, Fndc3a, Fth1, G0s2, G6pc1, Gbe1, Gckr, Gdi2, Gk, Gnai3, Gne, Gnmt, Gnpnat1, Gstm1, Gsta3, Hacl1, Hadhb, Hao2, Havcr1, Helz2,
Herpud1, Hibadh, Hmga2, Hmgb1, Hmgcs1, Hnrnpk, Hprt1, Hsd17b12, Hsd17b2, Hsd17b6, Hspa5, Icam1, Idh3g, Il1rap, Insig2, Kat2b, Pnp, Klkb1, Krcc1, Kti12, Kynu, Lamp2, Lcat, LOC120101643, LOC120102456,
LOC498277, LOC685548, Lypla1, Mal2, Marchf6, Mat1a, Mgst1, Mpc1, Mrfap1, Msmo1, Napa, Ndfip1, Nedd4, Nek7, Nfe2l2, Nit2, Nnt, Npm1, Nrep, Nsdhl, Orm1, Osgin1, Otc, P4hb, Pah,
Pcbp1, Pdia3, Pdia4, Pgrmc1, Phb2, Plg, Pon1, Ppif, Ppp1cc, Ppp2r1b, Prdx1, Prkd3, Psma1, Psma2, Pttg1ip, Rab6a, Rbm39, Reep6, Rfk, RGD1309362, RGD1565157, RGD1565889, Rheb, Rida, Rmnd5a,
Rnase4, Rnf10, Rraga, Sar1b, Sc5d, Sccpdh, Scp2, Sdc2, Sdcbp, Sdhd, Sec11a, Sec22b, Sec23b, Selenof, Selenop, Serp1, Serpina3m, Serpina3n, Serpind1, Slc10a1, Slc19a2, Slc25a30, Slc27a2, Slc2a2, Slc37a4,
Slc38a3, Slco1a1, Slco2b1, Smim14, Snw1, Spcs3, Sptbn1, Srd5a1, Srsf11, Srsf5, Ssr3, Stradb, Sub1, Suclg1, Sult1e1, Sypl1, Thada, Timm23, Tm4sf4, Tm9sf2, Tmbim6, Tmed2, Tmem205, Tmt1a, Tprg1l,
Tram1, Trim27, Tsc22d1, Tspan12, Ttn, Txndc12, Txnip, Ube2b, Ubqln1, Ugdh, Ugp2, UGT1A6, Ugt2b15, Uqcrc2, Uso1, Vps29, Vtn, Wbp2, Yrdc, Ythdf3, Zfp36l1
